# Transcriptomic Study Selenium Injury GSE122165 2

Organism: Mus musculus
Source: Enrichr library RNAseq Automatic GEO Signatures Mouse
Set type: genes differentially expressed between conditions of a GEO RNA-seq study

Up-regulated or higher (250):
Prox1 Ptpn1 Tgoln1 Apcs Tuft1 Rps2-ps10 Plin2 Efna1 Amy2a3 Tram2 B4galt1 Cyp2c70 Serpina3m Cpa1 Vcp-rs Mpeg1 Serpina3n Mup21 Bco1 Fndc3b Lcn2 Itih3 Mb Ddb1 Fam171b
Amy2a4 Mup9 Tnfrsf1a Hspa5 Litaf Myh9 Rps18-ps6 Krt18 Pxk Arfgap3 Ahcyl Col4a1 H2-Ab1 Nars1 Gm15772 Crp B4galnt1 Pcx Gm15280 Serp1 Dnajc12 St6gal1 Actg1 Dpp9 Tmem87b
Ubb-ps Cxcl1 Icam1 Cel Igfbp2 Oplah Hamp Ang Cwc22 Ssr3 Tgtp1 Lrg1 Syt12 Alcam Tspan4 Bglap3 Tbc1d15 Bnip3 Slc25a47 St3gal5 Tacc2 Il1rn Ifitm2 Scara5 Sycn
Cad B3galt1 Prss2 Trp53inp2 Slc39a10 Ifi47 H2-Ea Prxl2a S100a10 Amy2a2 Creb3l2 Fabp5 Fgb Hspb1 H2-Aa Ces2h Hp Mybbp1a Prg4 Cpb2 Cpb1 Pnlip Fga H2-Eb1 Saa3 Gfra1
Prss3b Sult1a1 Pgm3 Irgm2 Tmed9 Ldha Hspa13 Mup12 P3h1 Eno1b Map7d1 Stat1 Rpsa Eif4ebp3 2010003K11Rik Ell Cyp3a11 Fn1 Cpne8 Fus Cxcl9 Hspe1 Ugt3a2 Gm12191 Steap4
Sqle Dnajb9 Krt8 Serpina3g Orm1 Gm6166 Cpox Cpa2 Gm13394 Gm7694 Sec61a1 Tmem214 Tgtp2 Cela3b Cd74 Lpgat1 Sun2 RP23-41B18.5 Retsat Cdo1 Mup1 Xbp1 Tgm2 Mt2 Rrbp1
Srxn1 Kdm4a Gvin2 Marco Plpp5 Dhx40 Vim Actb Arfgap1 Reg3b Pnliprp2 Timp3 Sec23b Fgg Cyb561 Slc17a8 Atp11a Cd14 Efhd2 Coq8b Serpina11 Arrdc3 Ctrl Hpx Uba5
Pzp2 Selenbp2 Tubb6 Try4 Cyp3a25 Ly6a Ppl Slc39a14 Uox Acox1 Hectd1 Hmgcs1 Nrg4 Sh3bp2 Mt1 Serpina7 Srsf5 Saa1 Il1r1 Fgl1 Gfpt1 Creld2 Fkbp5 Rpl3-ps1 Id2
Pex11a Amy2a1 Kyat3 Cela1 Nat8f2 G0s2 Gm16332 Kalrn Copb2 Itih4 Rpl10a-ps1 RP24-560O24.2 Serinc3 Cela2a Nlrp12 Sec24d Prrc1 Angptl8 Saa2 Pnliprp1 Ctrb1 Gmppb Lrrc59 H6pd Serpina10
Ccl6 Mrap Apoa4 Tpm3 Stx5a Try5 Farp1 BC023105 Ear2 Isyna1 Syvn1 Rps3a2 Mvp Stat3 BC021614 Inhbe Gm5834 Pla2g1b Rplp0 Cltc H2-D1 Clps Morf4l2 Rnase1

Down-regulated or lower (250):
A1cf, Aadat, Abat, Abcb11, Abcd3, Acly, Acmsd, Acsf2, Acsl1, Acsm1, Acsm5, Adh1, Adipor2, Afm, Afmid, Agt, Agxt, Ahcy, Akr1c14, Akr1c19, Akr1c20, Akr1c6, Akr1d1, Alas1, Aldh1a1,
Aldh1a7, Aldh1l1, Aldh2, Aldh3a2, Aldh4a1, Angptl3, Aox3, Apol7a, Arg1, Asgr2, Asl, Ass1, Tat, Atosa, Azgp1, Bhmt, C4b, C8a, C8b, C9, Ca14, Ca3, Camk1d, Cat, Cbs,
Ces1c, Ces1d, Ces1f, Ces2a, Ces3a, Ces3b, Cfhr2, Cfhr4, Cobl, Coq8a, Cps1, Scp2, Cth, Cyb5b, Cyp1a2, Cyp2a12, Cyp2a5, Cyp2c23, Cyp2c29, Cyp2c39, Cyp2c50, Cyp2c67, Cyp2c68, Cyp2d22, Cyp2e1,
Cyp2f2, Cyp3a13, Cyp4a12a, Cyp4a12b, Cyp4f14, Cyp7a1, Cyp8b1, Ddc, Deptor, Dgat2, Dhrs7l, Dnaja1, Dock8, Dpyd, Dynll2, Ece1, Egfr, Elovl3, Eno1, Ephx1, Errfi1, Etnppl, Fads1, Fads2, Fbp1,
Fkbp4, Ftcd, G6pc1, Ghr, Gjb1, Gldc, Gls2, Gm15459, Gm4952, Gnmt, Gnpda1, Got1, Gpat4, Gpx1, Gsta3, Gstp1, H2-Q10, Hagh, Hal, Hc, Hgd, Hpd, Hpgd, Hsd17b13, Hsd3b2,
Hsd3b3, Hsd3b5, Hsp90ab1, Hspa8, Hsph1, Igf1, Igfals, Igfbp4, Keg1, Klf15, Klkb1, Kynu, Lactb2, Lgals9, Lhpp, Lifr, Lipa, Lpin1, Mafb, Maob, Mdh1, Miga1, mt-Atp6, mt-Cytb, mt-Nd4,
Mug1, Mug2, Mup-ps17, Mup10, Mup11, Mup13, Mup14, Mup16, Mup17, Mup18, Mup19, Mup20, Mup15, Mup7, Mup8, Ndrg2, Nnmt, Noct, Nqo2, Nudt7, Oat, Otc, Pah, Pbld2, Pck1,
Pebp1, Pfkfb3, Phb1, Phyh, Pim3, Ppp1r3b, Prdx6, Prkd3, Prlr, Prodh, Ptms, Ptprd, Pygl, Raet1d, Rarres1, Rdh7, Rida, Rpl26, Rpl3, Rps18, Rps2, Sardh, Sds, Sc5d, Sec14l2,
Sema4g, Serpina3k, Serpind1, Serpinf1, Sigmar1, Slc10a1, Slc16a2, Slc22a30, Slc22a7, Slc25a10, Slc25a15, Slc25a23, Slc25a25, Slc27a5, Slc38a2, Slc38a4, Slc6a13, Slc7a2, Slco1a1, Slco1b2, Slco2a1, Sord, Srd5a1, Sult2a8, Suox,
Tcim, Thrsp, Tmt1a, Tmt1b, Tpm3-rs7, Tsc22d1, Tsc22d3, Tsku, Ttc39c, Ugp2, Ugt1a1, Ugt1a9, Ugt2a3, Ugt2b1, Ugt2b34, Ugt2b35, Ugt2b36, Ugt2b38, Ugt2b5, Ulk2, Upp2, Uroc1, Vcp, Wfdc21, Zfp970

Study: GSE122165
